Supplemental, PMC5906580 (Tablesupplemental)
Homo sapiens, Enrichr library Table Mining of CRISPR Studies

Study: PMC5906580
Set type: hits from tables of published CRISPR screens

Genes (1552):
A4GNT, AAK1, AANAT, AASS, ABCA12, ABCA13, ABCA3, ABCA6, ABCA9, ABCB7, ABCB8, ABCC1, ABCC12, ABCC2, ABCC8, ABCD4, ABLIM3, ACACA, ACAP2, ACAP3, ACMSD, ACOT1, ACOX3, ACSL5, ACSM5,
ACSS1, ACTL9, ACTN2, ACTN3, ACTN4, ACTRT1, ACVR2A, ADAM11, ADAM29, ADAM3A, ADAM5, ADAMTS12, ADAMTS13, ADAMTS6, ADARB2, ADAT1, ADCY1, ADCY4, ADCYAP1, ADD2, ADGRA2, ADGRB3, ADGRE5, ADGRF2P, ADGRF3,
ADGRG2, ADGRG4, ADGRG5, ADGRL3, ADGRV1, ADH5, ADNP, ADRB1, ADRB3, AFAP1, AFAP1L2, AFF2, AGO2, AGPAT3, AGRN, AGXT2, AHDC1, AK7, AKAP12, AKAP5, AKAP6, AKNA, ALDH1L1, ALDH2, ALDH7A1,
ALG12, ALMS1, ALOX15, ALOXE3, ALPI, ALPK2, ALPK3, AMY1, ANGPTL1, ANGPTL2, ANGPTL4, ANK2, ANKFY1, ANKRD17, ANKRD34A, ANKRD36, ANKS1B, ANPEP, ANTXR1, ANXA2, AOC2, AP1AR, AP1B1, AP3B1, APOH,
ARAF, ARAP1, ARFGEF2, ARHGAP10, ARHGAP15, ARHGAP20, ARHGAP29, ARHGAP30, ARHGAP36, ARHGAP42, ARHGAP44, ARHGAP6, ARHGEF1, ARHGEF12, ARHGEF15, ARHGEF19, ARHGEF26, ARHGEF4, ARHGEF7, ARID1A, ARID4A, ARID4B, ARIH1, ARL5C, ARMCX5,
ARPC1A, ARRDC1, ARVCF, ASAP1, ASAP3, ASIC5, ASTE1, ASTN2, ASXL2, ASZ1, ATF2, ATF7IP, ATG2A, ATG2B, ATOSA, ATP10B, ATP11B, ATP13A4, ATP1A1, ATP1A3, ATP2A3, ATP2B1, ATP2B2, ATP7B, ATRNL1,
ATXN1, ATXN1L, ATXN2, ATXN7, ATXN7L1, AVPR1B, AXIN2, AZI2, B3GNT6, B4GALNT4, BAHD1, BAIAP2, BANK1, BAZ2B, BBS7, BCAR1, BCL2L12, BCL3, BCL9L, BCOR, BCORL1, BCS1L, BDH1, BEND4, BFAR,
BICDL1, BICRA, BIRC6, BLNK, BLTP3B, BPI, BPIFB1, BRAT1, BRCA2, BRD4, BRD9, BRINP2, BRWD3, BST2, BTBD18, BTNL10P, BUB1, BUB1B, C2CD3, CABLES1, CABLES2, CACNA1D, CACNA1I, CACNA2D3, CACNA2D4,
CADM4, CADPS2, CAGE1, CAMK2D, CAMLG, CAND1, CAND2, CAPN7, CAPZA3, CARD6, CARMIL1, CASKIN1, CASKIN2, CASP16P, CATSPER3, CBR1, CC2D1A, CC2D2A, CCAR2, CCBE1, CCDC148, CCDC150, CCDC157, CCDC159, CCDC39,
CCDC40, CCDC81, CCDC88B, CCDC92, CCDC97, CCNK, CCT3, CCT6B, CD163, CD300E, CD82, CD96, CDC42EP3, CDC45, CDC50CP, CDC5L, CDCA7, CDH1, CDH13, CDH16, CDH6, CDHR3, CDKN2C, CECR2, CELF2,
CELF5, CELSR1, CELSR3, CEMIP, CENPC, CEP104, CEP112, CEP120, CEP126, CEP170, CEP170B, CEP250, CEP350, CEP72, CEP85L, CFAP46, CFAP54, CFAP57, CFAP58, CFAP65, CFAP69, CFTR, CHADL, CHD1, CHD3,
CHD6, CHD7, CHDH, CHEK2, CHERP, CHRDL1, CHRNA1, CHRNB4, CHST13, CHST15, CHST4, CIBAR2, CIC, CIITA, CILP, CLCA1, CLCC1, CLCN5, CLDN3, CLIC6, CLK2, CLPTM1, CLSTN1, CLU, CLUH,
CMIP, CMYA5, CNIH2, CNN2, CNN3, CNOT12, CNR1, CNTLN, CNTROB, COBLL1, COL15A1, COL1A1, COL22A1, COL24A1, COL26A1, COL28A1, COL2A1, COL4A3, COL5A2, COL5A3, COL6A1, COL6A6, COL8A2, COLEC12, COLGALT1,
COP1, COPS4, CORO2B, COX6B2, CPA4, CPA6, CPB2, CPEB3, CPED1, CPNE3, CPNE4, CPNE5, CPNE6, CPS1, CR2, CREB3, CREB3L4, CRTAC1, CRTAM, CRYBG3, CRYZ, CSE1L, CSF1R, CSF2RBP1, CSK,
CSMD1, CSMD3, CSPP1, CTNNA3, CTNNAL1, CTTNBP2, CTU2, CUBN, CUL9, CUZD1, CYFIP2, CYP24A1, CYP26A1, CYP8B1, DAB1, DAB2IP, DACT3, DAPK1, DCAF1, DCBLD2, DCHS1, DCT, DCUN1D2, DDX42, DDX55,
DDX60, DENND2C, DENND3, DENND5A, DGKI, DGKZ, DHX34, DHX36, DHX37, DIDO1, DIS3, DIXDC1, DLC1, DLG3, DLG5, DLGAP1, DLX4, DMBT1, DMD, DMWD, DNAAF1, DNAAF11, DNAAF5, DNAH1, DNAH2,
DNAH5, DNAH9, DNAJC10, DNAJC13, DNAJC17, DNAJC7, DNASE2B, DNER, DNHD1, DNM3, DNMT1, DNPEP, DOCK10, DOCK2, DOCK3, DOCK6, DOP1B, DPEP1, DPEP3, DPY19L3, DPYD, DRC7, DRD2, DRD4, DROSHA,
DSEL, DSG2, DSPP, DST, DUSP9, DYNC1I2, DYNC2H1, DYNC2I1, DZIP1L, EAF1, ECE1, ECT2L, EFTUD2, EGFLAM, EGR4, EIF4ENIF1, EIF4G1, EIF4G3, ELAVL2, ELF4, ELFN1, ELL2, ELN, EMC3, EML2,
ENG, ENPP2, EP300, EPHA7, EPHB1, EPSTI1, ERBIN, ERCC6L2, ERICH6, ESRP1, ESX1, ETAA1, EVPL, EXO1, EXOC3, EXOC3L4, EXOC8, EYA2, EYA4, F13B, F8A1, FAH, FAM114A1, FAM114A2, FAM124A,
FAM124B, FAM135B, FAM13A, FAM161A, FAM184A, FAM227A, FAN1, FANCA, FANCM, FAR2, FAT2, FAT4, FBLN1, FBLN2, FBN2, FBXL14, FBXO10, FBXO21, FBXO38, FBXW7, FCGBP, FFAR2, FGFR2, FGFR3, FGG,
FIGN, FKBP6, FKTN, FLCN, FLG, FLG2, FLNB, FMN1, FMNL2, FMO1, FNDC7, FNIP2, FOXM1, FOXS1, FRAS1, FRYL, FSTL5, FUT2, FYCO1, FYRD1, FZD3, GAB3, GABBR2, GABRA2, GAD1,
GAD2, GALK1, GALNT10, GALNT3, GALNT4, GALNT6, GALR1, GANAB, GAP43, GAPVD1, GAREM1, GART, GAS6, GASK1A, GBA1, GCC1, GCC2, GCNT4, GDF6, GDPD2, GFI1B, GFM2, GFPT2, GGCT, GHITM,
GIMAP7, GJA4, GLB1, GLCE, GLI3, GLMN, GLP2R, GNAL, GNB1, GNB2, GNG4, GNL3L, GNPTAB, GNPTG, GNS, GOLGA4, GOLIM4, GPATCH11, GPATCH2, GPATCH3, GPBP1L1, GPHN, GPR119, GPR141, GPR150,
GPR158, GPR21, GPR22, GPR3, GPRASP1, GPX1, GRAMD1A, GRAMD1C, GRIA2, GRIP2, GRK1, GRM1, GSDMD, GSN, GSTT4, GTF2A1, GTF2I, GTF3C3, GUCY2F, GZMA, H2AC25, H3C11, HAAO, HABP4, HAND2,
HAS3, HCLS1, HCRTR2, HDAC4, HDDC2, HECTD1, HECW1, HECW2, HEG1, HELB, HELLS, HEPH, HERC1, HEY2, HFM1, HIF1AN, HIPK3, HIVEP1, HIVEP2, HIVEP3, HLCS, HMCN1, HMCN2, HMGN1, HNRNPK,
HOXB5, HOXD3, HPCA, HRG, HS3ST3B1, HSD11B1, HSD3B1, HSPA13, HSPA1L, HSPA4L, HSPB7, HSPG2, HTR4, HTT, HUWE1, HYDIN, HYLS1, IBTK, IDO1, IFI44, IFRD1, IFT38, IGLL1, IGSF3, IHH,
IL10RB, IL12RB1, IL17C, IL17RE, IL22RA1, IL33, IL36G, IL7, IMPG2, INPP4A, INSR, INSYN2A, INSYN2B, INTS1, INTS3, INTS4, IP6K1, IPO9, IQCE, IQGAP1, IQGAP2, IQGAP3, IQUB, IRF1, IRF5,
IRF9, IRS1, IRS2, IRX2, ISY1, ITGA1, ITGA4, ITGB3, ITGB5, ITPR1, ITPR3, ITSN2, IVNS1ABP, IZUMO3, IZUMO4, JAG2, JKAMP, JMJD1C, JOSD2, KANK4, KAT14, KATNAL1, KATNBL1, KAZN, KBTBD6,
KBTBD7, KCNA10, KCNA3, KCND2, KCNH7, KCNJ16, KCNK18, KCNK4, KCNK5, KCNT1, KCNT2, KCTD13, KCTD3, KDM2B, KDM3A, KDM4D, KDR, KHDRBS2, KIF12, KIF1C, KIF20B, KIF21B, KIF22, KIF23, KIF26B,
KIF2B, KIF5C, KIF6, KIF9, KIR3DL1, KLC1, KLF6, KLHL11, KLHL12, KLHL23, KLHL29, KLHL33, KLHL41, KLRB1, KMT2C, KMT2D, KNDC1, KPNA7, KRIT1, KRT35, L1CAM, L3MBTL2, L3MBTL3, LAMA2, LAMA3,
LAMA5, LAMB2, LAMC2, LAMP3, LCA5L, LDB2, LGALS8, LGR4, LGR6, LHCGR, LHFPL1, LIMA1, LIMCH1, LIPF, LLGL1, LMF1, LMTK2, LONP1, LOXHD1, LRP1, LRP12, LRP8, LRRC8B, LRRK2, LTF,
LTN1, LZTR1, LZTS3, M6PR, MACF1, MACO1, MAD1L1, MADD, MAGED1, MAGEL2, MALRD1, MAML1, MAN2A1, MANEA, MAP1A, MAP3K15, MAP3K2, MAP3K6, MAP3K9, MAP4, MAPKAP1, MASP2, MAST2, MAST3, MATN2,
MBD5, MCM2, MCOLN1, MCRIP2, MCTP1, MCTP2, MDGA1, MDH2, MDN1, MED12, MED12L, MED23, MEF2B, MEFV, MEGF10, METTL15, METTL25B, MFSD1, MFSD11, MGA, MGAM, MGAT3, MGMT, MIA2, MID1,
MIDEAS, MIGA2, MINDY3, MIOS, MIPEP, MLST8, MLXIPL, MMD2, MMP15, MMP20, MMP9, MON1A, MON1B, MOXD2P, MPP4, MPPE1, MPRIP, MRC2, MRM3, MRPL15, MRPS5, MRTFB, MSH4, MSH6, MSL3,
MTA2, MTHFD1L, MTHFR, MTIF3, MTMR10, MTMR2, MTUS2, MUC1, MUC3A, MUC6, MUCL3, MUM1, MYBL1, MYCBP2, MYH14, MYH6, MYH7, MYH9, MYL2, MYLK, MYO15B, MYO18B, MYO1D, MYO5A, MYO5B,
MYOM1, MYOM2, MYRIP, MYT1L, NAA25, NAALADL1, NAB1, NACC2, NADK2, NALCN, NAP1L3, NAV2, NAV3, NBAS, NBEA, NCAM1, NCAPD3, NCAPG, NCKIPSD, NCOA1, NCOR1, NCOR2, NDFIP2, NDRG4, NDUFA11,
NECAB1, NEDD1, NEFH, NEK11, NEK6, NEURL4, NFKBIL1, NFKBIZ, NFX1, NHSL1, NIBAN2, NIBAN3, NID2, NIN, NIPAL4, NISCH, NKIRAS2, NKRF, NKTR, NLRC5, NLRP2, NMNAT2, NPC1L1, NPEPL1, NPHP1,
NPR3, NR2C2, NR4A2, NR6A1, NRCAM, NRG3, NRP1, NRXN3, NSD1, NSF, NSRP1, NTM, NTNG1, NTRK1, NTRK2, NUAK2, NUDCD3, NUMA1, NUP188, NUP205, NUP210, NUP214, NUTM1, NWD1, NXF2,
NXNL1, OBSCN, ODF2, OGDHL, OLFM4, OLFML3, OLIG2, OMA1, OMD, OPN4, ORC4, ORC5, ORM2, OSBPL3, OSBPL6, OSBPL7, OTOA, OTOG, P2RX4, P2RY6, PABPC4L, PADI4, PAPLN, PAPPA2, PAQR8,
PARD3, PARK7, PARP1, PARP12, PATL1, PAX6, PAXBP1, PBX2, PBXIP1, PCDH18, PCDH19, PCDH9, PCDHAC1, PCDHB4, PCDHGA2, PCDHGA5, PCLO, PCMT1, PCNX1, PCNX2, PCSK2, PCSK5, PCSK6, PCYOX1L, PDE12,
PDE1C, PDE2A, PDE4D, PDE4DIP, PDE7B, PDLIM4, PDLIM7, PDP2, PDZD8, PEAK1, PEBP1, PECAM1, PEG3, PEPD, PER2, PEX5L, PFKFB4, PFKP, PGF, PGGHG, PGLYRP2, PGRMC1, PHF12, PHF20, PHF20L1,
PHF21A, PHOX2B, PHYKPL, PIEZO1, PIGK, PIGR, PIK3R4, PIP5K1C, PITPNM2, PIWIL4, PJA2, PKD1L1, PKD1L2, PKDCC, PKDREJ, PLA2G4B, PLA2G4E, PLA2G7, PLB1, PLCB1, PLCB3, PLCB4, PLCD4, PLCE1, PLCH1,
PLCL2, PLCXD1, PLCZ1, PLD1, PLEC, PLEK, PLEKHA7, PLEKHB2, PLOD1, PLPP3, PLSCR2, PLXNA1, PLXNC1, PML, PNPLA6, PODN, POFUT4, POLR2A, POLR3A, POM121, POMGNT2, POSTN, POU2F2, PPEF1, PPFIA2,
PPFIA4, PPP1R12C, PPP1R14C, PPP1R15A, PPP1R9A, PPP2R5D, PPP3CA, PPP4R4, PRDM15, PRDM2, PREX1, PRICKLE1, PRKAG1, PRKAR1A, PRKCQ, PRKCZ, PRKD1, PRKD2, PRKDC, PROSER1, PROSER3, PRPS1, PRR5, PRRC2B, PRSS57,
PSD, PSD3, PSMD2, PSMD4, PSMG1, PSTPIP2, PTK7, PTPN13, PTPN3, PTPRE, PTPRJ, PTPRK, PTPRR, PTPRU, PYCR2, PYGL, PYURF, QRICH2, QSER1, R3HDM1, RAB11A, RAB11FIP1, RAB11FIP2, RAB11FIP5, RAB19,
RAB27B, RABEPK, RABGAP1L, RAD23A, RAD9B, RALGAPA2, RALGAPB, RALGPS2, RANBP2, RANBP6, RARB, RASA4, RASGEF1A, RASGRP3, RASSF4, RASSF7, RB1, RBKS, RECQL, RELL1, RELN, REM1, RETREG3, RFESD, RFX2,
RGMB, RGS14, RGS7BP, RHBDL2, RHBDL3, RIMBP2, RNASEH2A, RNF121, RNF123, RNF146, RNF8, ROBO3, ROBO4, RORA, ROS1, RPGRIP1L, RPL12, RPL31, RPL4, RPUSD4, RRN3, RRP12, RSPH10B, RSPH9, RTF1,
RTKN2, RTN1, RTN2, RUVBL1, RWDD1, RYR2, SACK1C, SAMD7, SAMSN1, SAT1, SATB1, SATL1, SCAF8, SCAMP1, SCIN, SCN1A, SCN5A, SCP2D1, SDC2, SDCCAG8, SDHAF2, SDR16C6P, SDR39U1, SDS, SEC14L1,
SEC14L5, SEC16A, SEC61A1, SEM1, SEMA3A, SEMA5A, SEMA6D, SENP1, SERPINA11, SERPINE1, SERPINI2, SESTD1, SETD2, SF3B2, SGSH, SH2D4A, SH3BP1, SHANK1, SHANK2, SHC1, SHC3, SHC4, SHMT1, SHPRH, SIMC1,
SIN3A, SIPA1, SIRT5, SIX4, SIX5, SKIC3, SKP2, SLAMF8, SLC10A6, SLC12A1, SLC12A7, SLC12A8, SLC13A4, SLC15A4, SLC18A2, SLC1A1, SLC1A6, SLC22A8, SLC23A1, SLC24A1, SLC2A5, SLC2A8, SLC30A1, SLC30A5, SLC35B2,
SLC35E1, SLC35F3, SLC35G2, SLC38A5, SLC38A9, SLC39A14, SLC41A2, SLC46A1, SLC6A7, SLC7A3, SLC8B1, SLC9A1, SLC9A9, SLCO1C1, SLCO3A1, SLFN14, SLIT3, SMAD1, SMC1A, SMOX, SMPD1, SMPD3, SMPD4, SMYD4, SNCAIP,
SNTG2, SNX11, SNX19, SNX6, SOCS6, SOHLH2, SORCS3, SOS2, SOX21, SOX8, SP140, SPAG17, SPATA1, SPATA17, SPATA18, SPEN, SPHKAP, SPICE1, SPIRE2, SPNS3, SPOCK1, SPOCK2, SPRED2, SPTA1, SPTAN1,
SPTBN4, SPTBN5, SPTY2D1, SRA1, SRBD1, SRGN, SSBP3, SSH3, SSPOP, ST3GAL3, ST3GAL6, ST6GAL2, STAB1, STAG2, STAMBP, STARD7, STARD8, STARD9, STAT1, STAT2, STAT5A, STAU2, STK24, STK4, STPG2,
STRBP, STRIP2, STXBP2, STXBP5L, SUCLG1, SUCLG2, SUCO, SUGP2, SUN3, SURF4, SUV39H2, SUZ12, SV2C, SVEP1, SVOP, SYBU, SYDE2, SYNE2, SYNJ1, SYNPO2, SYNPO2L, SYNRG, SYT4, SYTL4, TAAR1,
TAAR6, TAF4B, TAFA5, TARDBP, TAS1R3, TBC1D30, TBC1D5, TBK1, TBPL2, TBX1, TBX19, TBX5, TCAF1, TCF3, TCF7L1, TCIRG1, TCN2, TCTN3, TDRD1, TDRD3, TDRD6, TECPR1, TECPR2, TENM2, TENT5B,
TERF2IP, TEX13A, TEX15, TEX28, TFAP2E, TFIP11, TFPI2, TFR2, TGDS, TGFB3, TGFBR3, TGM4, THBS2, THOC2, THSD7A, THSD7B, TIAM2, TIE1, TLE1, TLE2, TLL2, TLX1, TMBIM4, TMBIM6, TMED7,
TMEM131, TMEM132D, TMEM145, TMEM184C, TMEM185B, TMEM221, TMEM234, TMEM62, TMEM74, TMPRSS4, TMPRSS6, TMTC3, TMX4, TNC, TNFAIP3, TNIP1, TNKS, TNN, TNNI3K, TNR, TNS3, TOP1MT, TPBG, TPP1, TPR,
TRANK1, TREML4, TRHDE, TRIM31, TRIM37, TRIM62, TRIP4, TRMT2B, TRMT44, TROAP, TRPM6, TRPM8, TRPV6, TSC22D1, TSFM, TSPAN12, TSPAN13, TSPAN33, TSPO, TTBK1, TTC14, TTC17, TTC28, TTLL4, TTN,
TUBGCP6, TXLNB, TXNDC11, TYRP1, UBA3, UBAP2, UBASH3A, UBE2G1, UBE2H, UBE2U, UBE3D, UBP1, UBR3, UEVLD, UGT2A3, ULK1, ULK4, UNC13C, UNG, UOX, UPB1, URGCP, UROC1, USH2A, USP13,
USP20, USP29, USP33, USP36, USP38, USP4, USP40, USP42, USP45, USP9X, UTP14A, UTP4, VAV1, VAV2, VCAM1, VGLL3, VPREB3, VPS13A, VPS13C, VPS36, VPS37A, VPS37C, VPS41, VPS54, VSX2,
VTN, VWA5A, VWC2, WBP1, WBP11, WDFY4, WDR17, WDR31, WDR44, WDR5, WDR53, WDR64, WFDC2, WIPF3, WNK2, WNT2B, WRN, WWC1, XIRP1, XIRP2, XKR5, XPO7, YDJC, YIF1B, YY2,
ZBTB12, ZBTB42, ZBTB48, ZC3H12D, ZC3H3, ZC3H6, ZC3H7A, ZDHHC13, ZDHHC18, ZDHHC2, ZFHX2, ZFHX4, ZFP69, ZFPM2, ZMYM1, ZMYND11, ZNF18, ZNF292, ZNF318, ZNF414, ZNF692, ZNF750, ZNF8, ZSCAN26, ZSWIM3,
ZSWIM5, ZSWIM6
